Organism: Homo sapiens
Source: Harmonizome dataset LINCS L1000 CMAP Chemical Perturbation Consensus Signatures
Set type: small molecule perturbation
Association: gene-small molecule associations by differential expression of gene following small molecule perturbation
Measurement: gene expression by L1000 assay

Increased expression (1):
- NFKB2 (nuclear factor kappa B subunit 2)

Decreased expression (1):
RNF167

Gene list: SA-1459213
